Gene list: LJP006 HME1 24H-CGP-60474-0.12
Species: Homo sapiens
Database: Enrichr library LINCS L1000 Chem Pert
Set type: genes differentially expressed after treatment with a drug or compound
Resource: https://clue.io/

Up-regulated or higher (142):
- ADAMDEC1 (ADAM like decysin 1)
- ADAMTS1 (ADAM metallopeptidase with thrombospondin type 1 motif 1)
- ADD3 (adducin 3)
- ADH1B (alcohol dehydrogenase 1B (class I), beta polypeptide)
- ALDH2 (aldehyde dehydrogenase 2 family member)
- ALDH5A1 (aldehyde dehydrogenase 5 family member A1)
- AMFR (autocrine motility factor receptor)
- AOC1 (amine oxidase copper containing 1)
- AQP1 (aquaporin 1 (Colton blood group))
- AQP9 (aquaporin 9)
- ASPN (asporin)
- ATF3 (activating transcription factor 3)
- BCL11A (BCL11 transcription factor A)
- BLNK (B cell linker)
- BTG2 (BTG anti-proliferation factor 2)
- CADM1 (cell adhesion molecule 1)
- CCL20 (C-C motif chemokine ligand 20)
- CCL8 (C-C motif chemokine ligand 8)
- CD24 (CD24 molecule)
- CD4 (CD4 molecule)
- CD46 (CD46 molecule)
- CD84 (CD84 molecule)
- CFD (complement factor D)
- CLEC7A (C-type lectin domain containing 7A)
- CLIC2 (CLIC family member 2)
- CLU (clusterin)
- COL11A1 (collagen type XI alpha 1 chain)
- COL3A1 (collagen type III alpha 1 chain)
- COLEC12 (collectin subfamily member 12)
- CPE (carboxypeptidase E)
- CREB1 (cAMP responsive element binding protein 1)
- CTSB (cathepsin B)
- CTTN (cortactin)
- CXCL10 (C-X-C motif chemokine ligand 10)
- CYB5A (cytochrome b5 type A)
- DAB2 (DAB adaptor protein 2)
- DIRAS3 (DIRAS family GTPase 3)
- DMXL2 (Dmx like 2)
- E2F2 (E2F transcription factor 2)
- ECM1 (extracellular matrix protein 1)
- EGR1 (early growth response 1)
- EGR3 (early growth response 3)
- EIF5A (eukaryotic translation initiation factor 5A)
- EPHB2 (EPH receptor B2)
- EPHX1 (epoxide hydrolase 1)
- FBLN1 (fibulin 1)
- FGL2 (fibrinogen like 2)
- FMO2 (flavin containing dimethylaniline monoxygenase 2)
- FOS (Fos proto-oncogene, AP-1 transcription factor subunit)
- FOSB (FosB proto-oncogene, AP-1 transcription factor subunit)
- FRY (FRY microtubule binding protein)
- FYB1 (FYN binding protein 1)
- GADD45B (growth arrest and DNA damage inducible beta)
- GC (GC vitamin D binding protein)
- GGH (gamma-glutamyl hydrolase)
- GPM6A (glycoprotein M6A)
- GPNMB (glycoprotein nmb)
- GPX3 (glutathione peroxidase 3)
- GRN (granulin precursor)
- GULP1 (GULP PTB domain containing engulfment adaptor 1)
- HBB (hemoglobin subunit beta)
- HMGN5 (high mobility group nucleosome binding domain 5)
- HRG (histidine rich glycoprotein)
- HSDL2 (hydroxysteroid dehydrogenase like 2)
- ID3 (inhibitor of DNA binding 3)
- IDS (iduronate 2-sulfatase)
- IER3 (immediate early response 3)
- IFITM1 (interferon induced transmembrane protein 1)
- IGFBP2 (insulin like growth factor binding protein 2)
- IGFBP3 (insulin like growth factor binding protein 3)
- IGFBP7 (insulin like growth factor binding protein 7)
- ISYNA1 (inositol-3-phosphate synthase 1)
- ITFG1 (integrin alpha FG-GAP repeat containing 1)
- ITM2A (integral membrane protein 2A)
- JUNB (JunB proto-oncogene, AP-1 transcription factor subunit)
- KCNJ2 (potassium inwardly rectifying channel subfamily J member 2)
- KNG1 (kininogen 1)
- KRAS (KRas proto-oncogene, GTPase)
- LEFTY1 (left-right determination factor 1)
- LRRC17 (leucine rich repeat containing 17)
- LTBP1 (latent transforming growth factor beta binding protein 1)
- LYN (LYN proto-oncogene, Src family tyrosine kinase)
- MAGEA3 (MAGE family member A3)
- MAGEA6 (MAGE family member A6)
- MAN1A1 (mannosidase alpha class 1A member 1)
- MDFIC (MyoD family inhibitor domain containing)
- MLLT11 (MLLT11 transcription factor 7 cofactor)
- MMP1 (matrix metallopeptidase 1)
- MMP12 (matrix metallopeptidase 12)
- MMP9 (matrix metallopeptidase 9)
- MXI1 (MAX interactor 1, dimerization protein)
- NDRG2 (NDRG family member 2)
- NOTCH3 (notch receptor 3)
- NR4A1 (nuclear receptor subfamily 4 group A member 1)
- NR4A2 (nuclear receptor subfamily 4 group A member 2)
- OVGP1 (oviductal glycoprotein 1)
- P4HTM (prolyl 4-hydroxylase, transmembrane)
- PCBP2 (poly(rC) binding protein 2)
- PDE1A (phosphodiesterase 1A)
- PDK4 (pyruvate dehydrogenase kinase 4)
- PLAGL1 (PLAG1 like zinc finger 1)
- POLR2I (RNA polymerase II subunit I)
- PPT1 (palmitoyl-protein thioesterase 1)
- PRKAR2B (protein kinase cAMP-dependent type II regulatory subunit beta)
- PTGDS (prostaglandin D2 synthase)
- PTPRD (protein tyrosine phosphatase receptor type D)
- PTPRO (protein tyrosine phosphatase receptor type O)
- RARRES1 (retinoic acid receptor responder 1)
- RBP1 (retinol binding protein 1)
- RGS5 (regulator of G protein signaling 5)
- RNASET2 (ribonuclease T2)
- RPL31 (ribosomal protein L31)
- RTN3 (reticulon 3)
- RUBCNL (rubicon like autophagy enhancer)
- SCD5 (stearoyl-CoA desaturase 5)
- SDC2 (syndecan 2)
- SEL1L3 (SEL1L family member 3)
- SERINC5 (serine incorporator 5)
- SERPINA3 (serpin family A member 3)
- SERPINA5 (serpin family A member 5)
- SERPINF1 (serpin family F member 1)
- SERPING1 (serpin family G member 1)
- SFRP4 (secreted frizzled related protein 4)
- SH3BGRL (SH3 domain binding glutamate rich protein like)
- SH3GL3 (SH3 domain containing GRB2 like 3, endophilin A3)
- SLC26A2 (solute carrier family 26 member 2)
- SLC27A2 (solute carrier family 27 member 2)
- STC1 (stanniocalcin 1)
- STMN2 (stathmin 2)
- SYBU (syntabulin)
- TFPI (tissue factor pathway inhibitor)
- TMEM176B (transmembrane protein 176B)
- TMT1A (thiol methyltransferase 1A)
- TPGS2 (tubulin polyglutamylase complex subunit 2)
- TPP1 (tripeptidyl peptidase 1)
- TSPAN7 (tetraspanin 7)
- TTC3 (tetratricopeptide repeat domain 3)
- TUSC3 (tumor suppressor candidate 3)
- VTCN1 (V-set domain containing T cell activation inhibitor 1)
- VWA5A (von Willebrand factor A domain containing 5A)
- ZNF589 (zinc finger protein 589)
- ZNF91 (zinc finger protein 91)

Down-regulated or lower (91):
- AHNAK2 (AHNAK nucleoprotein 2)
- AQP3 (aquaporin 3 (Gill blood group))
- ATMIN (ATM interactor)
- AURKA (aurora kinase A)
- AUTS2 (activator of transcription and developmental regulator AUTS2)
- BAG3 (BAG cochaperone 3)
- CCNA2 (cyclin A2)
- CCNB2 (cyclin B2)
- CDC20 (cell division cycle 20)
- CDC25B (cell division cycle 25B)
- CEACAM6 (CEA cell adhesion molecule 6)
- CSE1L (chromosome segregation 1 like)
- DDIT4 (DNA damage inducible transcript 4)
- DKK1 (dickkopf Wnt signaling pathway inhibitor 1)
- DNAJB1 (DnaJ heat shock protein family (Hsp40) member B1)
- DSC3 (desmocollin 3)
- DUSP6 (dual specificity phosphatase 6)
- EIF6 (eukaryotic translation initiation factor 6)
- FABP7 (fatty acid binding protein 7)
- FHL2 (four and a half LIM domains 2)
- FOSL1 (FOS like 1, AP-1 transcription factor subunit)
- HSPA8 (heat shock protein family A (Hsp70) member 8)
- HSPH1 (heat shock protein family H (Hsp110) member 1)
- INHBB (inhibin subunit beta B)
- JADE2 (jade family PHD finger 2)
- JMJD6 (jumonji domain containing 6, arginine demethylase and lysine hydroxylase)
- KDM3A (lysine demethylase 3A)
- KIF20A (kinesin family member 20A)
- KLK5 (kallikrein related peptidase 5)
- KRT14 (keratin 14)
- KRT15 (keratin 15)
- KRT23 (keratin 23)
- KRT6B (keratin 6B)
- KRT7 (keratin 7)
- LAPTM4B (lysosomal protein transmembrane 4 beta)
- LBR (lamin B receptor)
- MCL1 (MCL1 apoptosis regulator, BCL2 family member)
- MKNK2 (MAPK interacting serine/threonine kinase 2)
- MRPL12 (mitochondrial ribosomal protein L12)
- MRPS12 (mitochondrial ribosomal protein S12)
- MYBPC1 (myosin binding protein C1)
- NKX3-1 (NK3 homeobox 1)
- NNMT (nicotinamide N-methyltransferase)
- NOL11 (nucleolar protein 11)
- NOP56 (NOP56 ribonucleoprotein)
- NUP62 (nucleoporin 62)
- NXN (nucleoredoxin)
- PCNA (proliferating cell nuclear antigen)
- PHLDA1 (pleckstrin homology like domain family A member 1)
- PKP1 (plakophilin 1)
- PLK1 (polo like kinase 1)
- PMM2 (phosphomannomutase 2)
- POU2AF1 (POU class 2 homeobox associating factor 1)
- PSD3 (pleckstrin and Sec7 domain containing 3)
- PTX3 (pentraxin 3)
- PUF60 (poly(U) binding splicing factor 60)
- PXDN (peroxidasin)
- RAE1 (ribonucleic acid export 1)
- RASA1 (RAS p21 protein activator 1)
- RPS11 (ribosomal protein S11)
- RPS4Y1 (ribosomal protein S4 Y-linked 1)
- S100P (S100 calcium binding protein P)
- SEPTIN9 (septin 9)
- SERPINB5 (serpin family B member 5)
- SFN (stratifin)
- SLC16A3 (solute carrier family 16 member 3)
- SLC25A6 (solute carrier family 25 member 6)
- SLC38A2 (solute carrier family 38 member 2)
- SNRPB2 (small nuclear ribonucleoprotein polypeptide B2)
- SOX9 (SRY-box transcription factor 9)
- SPRY2 (sprouty RTK signaling antagonist 2)
- STIP1 (stress induced phosphoprotein 1)
- SYNCRIP (synaptotagmin binding cytoplasmic RNA interacting protein)
- TGFBR2 (transforming growth factor beta receptor 2)
- TIPARP (TCDD inducible poly(ADP-ribose) polymerase)
- TLE1 (TLE family member 1, transcriptional corepressor)
- TM4SF1 (transmembrane 4 L six family member 1)
- TNFRSF10B (TNF receptor superfamily member 10b)
- TOP2A (DNA topoisomerase II alpha)
- TRAM2 (translocation associated membrane protein 2)
- TRAPPC3 (trafficking protein particle complex subunit 3)
- TRIM29 (tripartite motif containing 29)
- TUBA4A (tubulin alpha 4a)
- TYMS (thymidylate synthetase)
- UAP1 (UDP-N-acetylglucosamine pyrophosphorylase 1)
- UBE2C (ubiquitin conjugating enzyme E2 C)
- UPP1 (uridine phosphorylase 1)
- USP22 (ubiquitin specific peptidase 22)
- VCAN (versican)
- VPS37B (VPS37B subunit of ESCRT-I)
- XBP1 (X-box binding protein 1)
